Organism: Homo sapiens
Source: Harmonizome dataset NIBR DRUG-seq U2OS MoA Box Gene Expression Profiles
Set type: drug perturbation
Association: gene-drug perturbation associations by differential expression of gene following drug perturbation
Measurement: gene expression by RNA-seq

Increased expression (2):
CST3, MT2A

Decreased expression (3):
KCTD10 PIAS1 EBNA1BP2

Gene list: BB-00-UK69_10uM
Dose=10uM, Metyrapone, Cytochrome P450 CYP11B1 (Steroid 11-beta Hydroxylase) Inhibitors;Mineralocorticoid Receptor (MR) Antagonists;11-beta-Hydroxysteroid Dehydrogenase Type 1 (11beta-HSD1) Inhibitors targeting CYP11B1, HSD11B1, NR3C2 (Novartis, 4174)
Link: https://pubchem.ncbi.nlm.nih.gov/compound/4174
